# Latanoprost

Organism: Homo sapiens
Source: Enrichr library LINCS L1000 Chem Pert Consensus Sigs
Set type: genes differentially expressed after treatment with a drug or compound
Resource: https://maayanlab.cloud/sigcom-lincs/#/Download

Up-regulated or higher (246):
AMIGO2, GINS1, STK17A, F2RL1, BAG2, RARRES2, STK26, DCK, HPRT1, GATM, RNASE1, CAV1, FAR2, RPA3, ANGPTL2, CSRP1, IDH3A, HSD17B2, TFB2M, EXOSC4, CD48, PPP2R3C, STEAP1, FAM216A, DCTPP1,
VAMP5, NME1, TSPAN6, ALG5, ACTC1, SLN, APOBEC3G, FAM3C, POLR2I, SLC39A14, UGP2, COQ8A, PBK, PRDX4, HPGDS, PRELID3B, GINS2, ACTG2, CDC20, SLC16A1, HLA-DRA, TXNDC9, UCHL1, MIOS, IL13RA2,
GUCY1B1, ICAM2, GAPDH, MT1G, TSPAN13, PSMA2, CD69, SAMSN1, HAPLN1, RHOH, PTPRZ1, CD44, AOC1, PTGES, ADA, ADORA2B, PDGFC, PFDN4, TIMM8B, NPTX2, TMEM126B, ETFA, ITGAE, SAR1B, PSMA6,
EVI2A, SDC2, S100P, HBB, EREG, EFEMP1, HOPX, POPDC3, PEX3, TPSAB1, TMEM158, SCG5, PCSK6, DUSP2, PLEK, GPX1, MMP9, ANXA1, PNO1, RAB9A, FOXG1, CA2, PGAM1, CD34, MT1E,
MOB4, PSMA1, CAPZA2, PSMA5, AIMP1, ANPEP, FASTKD3, FST, CCL2, PSMA3, GUCY1A1, DUSP6, FRZB, TNNT1, TRAPPC3, TIMM9, CNIH4, CYB5A, PDCD10, LYZ, CTSS, TFPI2, TPM4, FIS1, ZNF586,
CD40, PXMP2, BSG, SLCO4A1, HBD, TIMM17A, RBP1, EGR2, POLE2, MICAL2, CDK1, HSPA2, DYNLT1, CCNB1, GGH, PPP1R3C, PSMA4, CKS2, GSPT2, MRPL15, PLS3, SUV39H1, NNMT, AP5M1, GLRX2,
HILPDA, COPS4, EAF2, TPSB2, RRP15, UPP1, PNP, ADH5, NLGN4X, HTRA1, MYBPC1, MRPS12, FABP5, PRIM1, NAT1, WTAP, ZCCHC10, CDKN3, NXT1, CA12, AP1S1, RBX1, NUP37, MDFIC, PSMD14,
CD52, JCHAIN, TNFAIP6, ATP1A2, POP7, MTREX, MAD2L1, EEF1E1, MRPL18, HIGD1A, DHRS9, CHI3L1, LPAR1, TAF9, C1D, GSTO1, GRPEL1, BCL2A1, CHN1, CILP, PAK1IP1, COMMD8, CSTA, MCUB, PTGIS,
MT1M, RSL24D1, MT3, DLD, CNPY3, SSBP2, CYTIP, AQP9, SLC30A1, EIF4E, MEOX2, HPGD, EIF5A, HLA-DQB1, MYLK, TAGLN2, IMP3, PLN, LTF, MRPL39, TGFBI, MMADHC, PUDP, HLA-DPB1, LYRM1,
PSMC6, TDP2, TMEM70, CRK, BID, CD58, MT1F, CXCL14, EGR3, DNAJB9, TIPIN, LCK, SNRPG, IFI30, RAMP1, CENPX, NRBF2, MCM6, MECOM, PCLAF, SLC38A1

Down-regulated or lower (245):
A2M, ABLIM1, ACADVL, ADAMTS1, ADD3, AGTR1, AHCYL1, AKR7A2, ANKRD10, AP1G2, AQP3, ARGLU1, ARHGAP17, ASXL2, ATM, AUTS2, AVIL, AZU1, BAG1, BAZ2B, BHLHE41, BRD2, BRD8, BTN3A2, BTN3A3,
CACNA1D, CALCA, CAPN3, CAPRIN2, CAST, CBX7, CCN2, CCNL1, CCNL2, CDC25B, CDK5RAP3, CDKN1A, CELSR2, CES1, CHD7, CHEK1, CHGB, CHST1, CIZ1, CLCA2, CLEC11A, COG7, COL9A3, CPSF7, CRABP2,
CREB3L2, CRISP3, CTAG2, CX3CR1, CXADR, DDX5, DEFB1, DHCR24, DLG5, DMXL2, DNAJB2, DSP, DVL3, E2F2, EIF4B, EML4, EPB41L3, ERBB2, ERCC5, ERMP1, ESYT1, FAM111A, FAM50A, FARP1, FBXW2,
FCGBP, FGF9, FMO2, FOSB, FOXC1, FUBP1, FZD2, GABRP, GNAS, GOLGA8A, GOLGA8H, GOLGB1, GPATCH8, GREB1, HDAC6, HLA-B, HSPA6, IRS2, JAG1, JAK1, JUP, KAZN, KCNK3, KCTD12, KDM3B,
KDM5A, KIF2C, KPNB1, KRT14, KRT15, KRT17, KRT23, KRT5, LAMP1, LCN2, LGR5, LIMCH1, MAGEA1, MAGEA12, MAGEA3, MAGEA6, MAGED2, MAMLD1, MAP3K6, MAPRE2, MED13L, MEIS1, MGP, MICAL1, MLEC,
MMP12, MSL1, MSLN, NBPF10, NEU1, NKTR, NOTCH2NLA, NPIPA1, NR2F1, NR4A2, NTRK2, NXF1, OGA, OLFM4, OSBPL10, OXA1L, PAN2, PARP8, PBX3, PCYOX1, PDZK1IP1, PEBP1, PEG10, PGGHG, PHIP,
PIH1D1, PILRB, PIP, PLAT, PLCB3, PLEKHB1, PMP22, PNISR, PRKACA, PRKDC, PRP4K, PRRC2B, PTCH1, PTGER4, RABEP2, RASSF4, RBM6, RET, RPS4Y1, RSRP1, RTN3, S100A11, SCD, SCML1, SCPEP1,
SCRIB, SELENOP, SERPINA1, SERPINB5, SESN1, SLC23A2, SLC2A3, SLC35E2B, SLC39A6, SLC6A14, SLPI, SMARCA1, SMARCC2, SORBS2, SOX9, SPATA20, SPG11, SREBF1, SRRM2, SRSF11, SRSF5, ST6GALNAC2, STAT1, STUB1, STX16,
SULT1A1, SUSD6, SYNE2, TACSTD2, TARBP1, TBC1D4, TBX3, TCFL5, TENT5A, TGFBR2, TGFBR3, TGM2, TLR4, TM4SF1, TMT1A, TNFAIP3, TNFSF10, TNFSF13, TNIK, TNIP1, TPR, TRIB2, TRIM29, TRIM44, TTC3,
TTLL3, TUT4, TXLNA, UBAP2, UBR5, UBR7, UCKL1, UPF3A, VAMP1, VCL, VPS13B, WDR6, WFDC1, WNK1, ZBTB16, ZCCHC14, ZNF185, ZNF266, ZNF512B, ZSWIM8
